# PRORP

Organism: Homo sapiens
Source: CM4AI KOLF21J CRISPRi Gene Perturbation Atlas, Harmonizome

Up-regulated genes (224):
CAMK2A, FAM216B, PAX5, TMCO2, MSMP, ALLC, PEAK3, MAB21L1, ARHGAP20, ANO6, HUS1B, EDN3, MYH13, ADRB2, SLC9A4, NOD2, SPON2, NUTM2F, IL5, CD68, DYTN, CSF1R, IL2RA, CRYGA, PGA5,
NHERF4, SMIM17, OXT, H3C7, USHBP1, CAPN2, LSM10, RHOB, MTMR14, CHADL, SOCS3, NR2F2, INHA, EPHB3, CPEB3, PHOSPHO1, FBXO47, TRIM17, NLRC3, UPK3BL2, DLL4, OSMR, PCYT1B, ZNF124, ACKR3,
AP2M1, UBE2L5, AMER2, CACNA1A, MISP, SYT15, BTNL9, HGF, LAMB4, FPR1, UBXN10, TPM2, SPATA31G1, PAPOLB, SLC16A8, LTB4R2, PADI1, QRICH2, P2RX6, MRPL13, ADSS1, SLC16A11, P2RY8, DDX53, FAM151A,
LRRD1, NRBF2, KCNN4, IL40, RHOF, DUSP18, ZG16, PARVG, MINAR2, FAM131C, GNAT1, COPS8, HGD, C1orf216, CETN3, LRRC73, BCO1, CIMAP1B, NEK8, NXPH4, MAGED1, BPIFA2, HLA-DOB, ARL5C, CMKLR2,
MMADHC, DUSP4, KCNJ13, ATP4B, CFAP276, ANPEP, CDHR4, KCNE1, CCDC27, CYP4F22, CBLN3, NHLRC1, SMPD3, KRT86, GJA9, CCDC152, NYAP1, BLNK, GPR132, THBD, GOLGA6L10, GRXCR2, AMBP, DNAJB13, CCDC78,
PDE1B, EPHA6, MAMDC4, SLC28A1, ARHGAP15, TMEM256, TSEN34, TAF1A, SYCE3, KRABD5, CFB, PTPRC, LY6S, LRRTM1, RGL4, KLK7, OR14A16, CRACDL, SPINT3, MT1H, CCNO, OXER1, PRCD, HCN1, TMEM167A,
H2BC3, AQP6, FAM167A, AANAT, PODN, TRIM60, CERKL, GRB10, STYXL2, ACTG1, FIG4, ELSPBP1, OR10A6, ANXA1, FIMP1, LRRK2, SLC9A2, PTX3, CD70, SLC22A6, BTNL3, NACA2, ADGRG3, TNFRSF13B, SLC25A33,
TAMM41, ZNF492, COL11A2, ARB2A, SLC6A12, HTR1B, TFAP2A, AKR7L, GPR101, TUBA3D, AMIGO3, PLPP1, AQP8, OR6F1, ASH1L, DCST2, PPT1, CRYBA4, SP140, NPAP1, CHCT1, GPRC5A, ALAS2, CASS4, SLC24A5,
TYROBP, VSIG10L2, SLC67A1, ZNF593OS, FYB2, SCML4, BHLHE40, GALNTL5, EPCIP, TMEM71, SERPINC1, IFITM10, SGPP2, OR5V1, ABHD18, KCNK15, KCNA5, PRDM13, GSC2, TNFRSF11A, MUC19, ACADL, TNFSF10, TIMD4
